Locuses With Decreased DNA Methylation In Frontal Lobe Region Of HD Vs Control GSE72778
Homo sapiens, Enrichr library HDSigDB Human 2021

Study: GSE72778
Set type: gene signatures collected for Huntington's disease research
Resource: https://www.hdinhd.org/

Genes (164):
ADGRL2, ANAPC7, ANKRD17, ANKRD24, APEX1, ARHGAP11A, ARPP19, ASAP1, ATAD2, ATF7IP, ATPAF1, BAG6, BAZ2B, BCKDHB, BLZF1, BRMS1, CBX5, CCDC15, CCDC163, CCDC181, CDCA2, CDKN2D, CEP57, CLNS1A, CLP1,
CNOT7, COMMD4, CWC22, CYP46A1, DNAJC17, DOC2A, DPH2, DYNC1I2, EAF2, EEF2KMT, EFCAB11, EFHC2, ELP2, FAM76B, FAM86B1, FAM86B2, FANCF, FARP1, FBXO30, FHOD1, GIGYF2, GINS1, GREB1, GTF2A1, H2AC4,
H2AC8, H3C13, H3C14, H3C15, HES1, HNRNPA1, HNRNPA1L2, HNRNPA1L3, HNRNPM, HRAS, HSPA8, HTT, HYI, IFT172, ILF2, ING4, IQCB1, ISLR2, JAKMIP3, JMJD8, KANSL2, KCNK10, KCTD9, KDM6A, KIRREL3,
MED17, MFAP1, MMACHC, MTERF2, NCOR2, NKAIN4, NME7, NMNAT2, NOP53, NPY1R, NSUN5, NSUN5P2, NUBP1, OCA2, ODAD4, OSGEP, PAK1IP1, PATJ, PDE4C, PEF1, PEG10, PER3, PHRF1, PI4KA, PLBD2,
PLEKHA1, POP1, PRDM7, PRDM9, PROX1, PSMA3, PTGR2, PTH1R, PYM1, RABGGTB, RANBP2, RAPGEF6, RASGRP2, RBM24, RFX5, RIDA, RIN1, RO60, RPL14, RPL24, RPS3A, RPS6KB2, RPTOR, RSPO4, SC5D,
SCNN1B, SERBP1, SGCE, SLC1A5, SLC25A23, SLC39A6, SLC6A18, SLC9A5, SMIM20, SNAP29, SND1, SNW1, SPATC1, SPATC1L, SYCE3, TCF4, TDP1, TDRKH, TENT5A, TEX9, TMC8, TMEM209, TMTC4, TTC39C, TTC9,
UCHL5, UQCC2, VAC14, VAV2, VGLL4, VPS37A, XK, YAP1, YBX2, ZCCHC7, ZNF512, ZNF646, ZNF668, ZNF878
